# CPC016 MCF7 6H-nitrocaramiphen hydrochloride-10.0

Organism: Homo sapiens
Source: Enrichr library LINCS L1000 Chem Pert
Set type: genes differentially expressed after treatment with a drug or compound
Resource: https://clue.io/

Up-regulated or higher (62):
ABCC5, ABI2, AKR1A1, APMAP, APOA1, BIRC3, BRD3OS, CADM4, CAPRIN1, CAST, CEND1, COPS7B, COPS8, COX7C, CPD, DTNA, EPHX2, EPS8L1, FOXM1, GAPDH, GFRA3, GINS3, GNL3L, HAVCR1, HLA-DRA,
HMOX1, HTR5A, HUS1, IDUA, IGFALS, IGHMBP2, IQCH, ITGA2B, ITSN1, JMJD7, KCND2, KCNK15, KDM4B, KRT84, L1CAM, LMX1B, LOX, MARS1, NEU2, NPRL3, NRP1, NRXN2, PPFIBP2, PRKCI, PTPN21,
PTPRC, RPAP1, SIGLEC8, SMYD3, SRCAP, TAPBPL, TRAM2, USP1, VIPAS39, XK, YRDC, ZFAND5

Down-regulated or lower (45):
- ABCC6 (ATP binding cassette subfamily C member 6)
- ADGRB1 (adhesion G protein-coupled receptor B1)
- AKR1C1 (aldo-keto reductase family 1 member C1)
- ARHGAP33 (Rho GTPase activating protein 33)
- ARHGAP35 (Rho GTPase activating protein 35)
- ARPP19 (cAMP regulated phosphoprotein 19)
- ASAP3 (ArfGAP with SH3 domain, ankyrin repeat and PH domain 3)
- ASB4 (ankyrin repeat and SOCS box containing 4)
- ASIC2 (acid sensing ion channel subunit 2)
- ASMT (acetylserotonin O-methyltransferase)
- ATP9A (ATPase phospholipid transporting 9A)
- ATXN7L1 (ataxin 7 like 1)
- BAHD1 (bromo adjacent homology domain containing 1)
- BRD4 (bromodomain containing 4)
- BTBD7 (BTB domain containing 7)
- CACNB1 (calcium voltage-gated channel auxiliary subunit beta 1)
- CAPNS1 (calpain small subunit 1)
- CAPRIN1 (cell cycle associated protein 1)
- CASP10 (caspase 10)
- CD6 (CD6 molecule)
- CDK16 (cyclin dependent kinase 16)
- CDK2 (cyclin dependent kinase 2)
- CDK6 (cyclin dependent kinase 6)
- CENPM (centromere protein M)
- DNAJC9 (DnaJ heat shock protein family (Hsp40) member C9)
- DR1 (down-regulator of transcription 1)
- DUSP4 (dual specificity phosphatase 4)
- EHD1 (EH domain containing 1)
- EID1 (EP300 interacting inhibitor of differentiation 1)
- EIF2D (eukaryotic translation initiation factor 2D)
- ERBB3 (erb-b2 receptor tyrosine kinase 3)
- FRS2 (fibroblast growth factor receptor substrate 2)
- GABRP (gamma-aminobutyric acid type A receptor subunit pi)
- GPATCH8 (G-patch domain containing 8)
- GYS1 (glycogen synthase 1)
- HBB (hemoglobin subunit beta)
- HRH3 (histamine receptor H3)
- PPIL2 (peptidylprolyl isomerase like 2)
- PRKAR1A (protein kinase cAMP-dependent type I regulatory subunit alpha)
- PRKCQ (protein kinase C theta)
- TGFBR2 (transforming growth factor beta receptor 2)
- ZSCAN12 (zinc finger and SCAN domain containing 12)
- ZSCAN16 (zinc finger and SCAN domain containing 16)
- ZYX (zyxin)
- ZZEF1 (zinc finger ZZ-type and EF-hand domain containing 1)
